# SEMA3B

Organism: Homo sapiens
Source: Harmonizome dataset LINCS L1000 CMAP CRISPR Knockout Consensus Signatures
Set type: gene perturbation
Association: gene-gene associations by differential expression of gene A following perturbation of gene B
Measurement: gene expression by L1000 assay

sema domain, immunoglobulin domain (Ig), short basic domain, secreted, (semaphorin) 3B. The protein encoded by this gene belongs to the class-3 semaphorin/collapsin family, whose members function in growth cone guidance during neuronal development. This family member inhibits axonal extension and has been shown to act as a tumor suppressor by inducing apoptosis. Alternative splicing of this gene results in multiple transcript variants. [provided by RefSeq, Feb 2014] (NCBI Entrez Gene Database, 7869)

Increased expression (250):
NID1, PPARG, RGS5, S100P, C7, CXCL14, IGF1, NPTX2, ADGRG2, TM9SF3, MBD1, TFF1, FABP4, LGALS3BP, SORBS1, NELL2, USP7, ID1, ADH1B, PTK2, A2M, FHL1, CCN2, CPE, TENT5A,
SCUBE2, XIC, CD93, ABAT, COL14A1, IFIT1, LAMB1, PDZK1, GOLM1, FILIP1L, MX1, DACH1, MATN2, ADIRF, CLIC5, MSLN, CFD, TMEM176B, INSR, AKAP12, TMEM100, SCNN1A, ID4, OLFML3, FXYD6,
MCAM, TNS1, ANK2, CHRDL1, FOXF1, NR2F2, COL6A1, GATA6, MGLL, NPY1R, GOLGA8H, BMP2, GAB2, LDB2, FGFR1, ITSN1, EGR2, PLVAP, PLA2G2A, NAT1, IFI27, SPINK1, GPX3, UCP2, SERPINA1,
RNASET2, HOXB6, PBX3, FRZB, GRK5, IRS2, MXRA5, AOC3, JAM3, OGN, EEF1A2, HLA-DPA1, PAPSS2, G0S2, ENPEP, GREB1, CDH5, COL5A2, PLAT, PNMA1, PLIN2, ZFPM2, BAG3, IFI44, RETREG1,
LGALS13, CXCL12, CAV1, TNFRSF10B, ABCA8, SLIT2, IL6ST, HSP90B1, RET, CH25H, OAS1, LHFPL6, EGR3, DHRS2, GRIA2, MFAP4, MPDZ, MX2, RARRES2, PTEN, MAOB, COL6A2, BEX1, SPARC, PDLIM3,
DPYSL3, FBLN5, EDNRA, RAPGEF2, SLC39A6, NELL1, PHLDA1, ADIPOQ, SCD, IFI44L, SFXN3, SCG5, ISG15, VWF, PDE2A, PGAM1, PCSK6, CARHSP1, SFRP1, THBS4, SIDT2, ADCY9, TBX3, SLC39A14, HERC5,
PTPRN2, C1R, ADGRL4, NHS, SLC2A10, VPS28, STAB1, CRISPLD2, FLT1, ESR1, PDGFD, IRAK1, STON1, COQ8A, SCGB2A2, SULT1A1, SLC24A3, VDAC1, SYBU, TBC1D9, POGLUT2, PLN, SELE, CFH, PCSK5,
FLNA, WASHC4, EPB41L3, RTN2, CD302, LAMA2, AMOTL2, CEBPA, ANOS1, SORD, GOLGA8A, FCGR2A, NLGN4X, PALLD, CAV2, DCHS1, ACAA2, REEP1, KDR, CHGB, ITIH5, ACSL1, CPVL, PLPP3, ARFGEF2,
PDZD2, SH2B3, MXI1, OAS3, CEACAM5, NINL, CD99, BMPR1A, PFKFB3, NR2F1, PDCD4, ETS2, PCLO, CHD7, NR2F6, SRSF6, SOBP, FAM13A, IFI16, GEM, SRPX, TCF21, HSPB8, PDGFRA, ABHD2,
ITM2C, MTUS1, TEK, WWTR1, ACTA1, RBM34, SUSD5, SEMA5A, HHEX, GAREM1, RAPGEF5, LMO2, CBR3, MMP2, PTGER2, PLCL1, BCAS1, CDC14B, AFF1, EMP2, KCNAB1, ANGPTL2, CPM, CD36, ALDH1A2

Decreased expression (249):
GAPDH S100A9 TIMM22 S100A8 RPS4Y1 CSTA LTF CASP2 LCN2 IKBKE KRT6A KRT17 CHI3L1 SERPINB2 POSTN KRT7 MMP9 S100A2 MAP7 DNMT3A EREG KRT5 SPRR1B MMP12 KRT14
TPD52L1 NUPR1 S100A7 HNRNPL FTH1 CDH3 VTCN1 GJA1 KRT6B HDDC2 IPO13 GLOD4 NPC2 CST6 CTNNB1 KRT16 IL1RN CD59 CA12 DSP BIK CNN3 HOPX KRT19 DLX5
SPINK2 PRAME H1-2 CLEC5A SYNGR3 CHST2 CLDN4 GGT1 PMP22 PLAAT4 NXN IGLL1 ZIC1 TACSTD2 GLS LGR5 CYP1B1 S100A12 ARPP19 PERP TP63 CORO2B RIT1 PKP1 H2BC5
PIP PDP1 FBN2 CLDN7 PLBD1 PTHLH UPK1B REXO2 SPTSSA SFN MDM4 NEAT1 FST SSR3 BANF1 CYBB NIBAN1 TPSAB1 CSRP3 CCL18 ANO10 KYNU CD38 CCDC85B PENK
PAQR6 EMX2 GALNT3 NUTF2 EFHC2 SMURF2 GOLT1B POLR2F BTF3P11 PEG10 CAMP COPE IDO1 KRTAP1-1 TNC ATP6V1F KLK5 PCP4 TSPO POLG2 NFAT5 ACTL6A GPR88 CRLF1 SLC15A2
MS4A1 LYRM4 LDOC1 VSNL1 CHIC2 PEA15 RBX1 DCK CPSF4 MMP8 PLA2G7 NPR3 RPL29 STEAP1 ATP5MF KRT34 EIF3L RACGAP1 EYA2 SOD2 HBD CST7 COMT DYNLT1 LBH
NDUFB6 COMMD3 CEACAM8 OAZ3 FGFR3 RPL36 C1QBP RANBP1 SERPINB7 WASF1 ATP2B2 MICAL2 KLK7 COMMD8 NPM3 ADAMDEC1 RPS8 TRAPPC3 NRIP3 ANKRD36 SSBP3 CRYL1 PACSIN3 CIAO3 VPS51
HIPK3 PDE4DIP TZMP1 SCEL ADARB1 CALR POLE3 SLC1A2 KRT23 HOXC10 GGTLC1 OGFRL1 LGALS2 ARID5B MALL KRAS CEBPG SPRR1A POLR2L VAMP2 MRM3 STC2 CD9 PHLDA2 IFRD2
BCL11A LYN RELB PKP3 KLHL24 ATP5MJ ANKRD27 ECT2 SIKE1 HTRA1 NDUFA6 MLF1 SRSF10 COG5 ADAMTS1 MRPL12 TMOD3 MMP14 RAB6B FOLR1 FCN1 SELENOT KRT81 TBL1XR1 CCNA1
FOXG1 SNRNP40 LSM12 CD84 CXCL8 LRRC15 SFTPB HPGDS EIF2S3 COMP CAMK2B PADI4 MRPS28 ATP6V1D PTK2B VASP RAD23B MAMLD1 LAMP2 HLA-DOB PTPRCAP MPC2 SPRR2B MT3

Link: https://ncbi.nlm.nih.gov/gene/7869
